mefenamic acid-5534
Homo sapiens, Harmonizome dataset CMAP Signatures of Differentially Expressed Genes for Small Molecules

Set type: small molecule perturbation
Association: gene-small molecule associations by differential expression of gene following small molecule perturbation
Measurement: gene expression by microarray

Increased expression (99):
SNHG14, ICOSLG, SLC12A8, PHC1, ZNF747, OSMR, FABP3, MED25, PLA2G4C, HNMT, CD70, BTG2, PKNOX2, USP20, SCN10A, FLOT1, MEGF6, APCS, DCN, IFI6, ISG20L2, LMO4, RAPGEF5, POU4F2, FZR1,
FHL1, CDC42EP3, PDC, EPHB2, STRN3, ZKSCAN5, HOXA2, RPL3L, CCL27, ARVCF, ID2B, SLC23A2, COL13A1, IRS2, A4GALT, TTLL5, HBS1L, CUL3, CD3D, SH3BP2, VDR, RPL7, PTGDS, VPS45, ISG15,
TMEM63A, PCOTH, GAB1, PKNOX1, OR1D2, PPM1F, VAC14, PNLIPRP2, IL1RN, ACP3, A1CF, CCNP, TRO, NFATC3, ELOVL2, NUP188, PCDHB3, MED15, DHX35, INPP5J, NEURL1, TIMP3, PLXNC1, CHRNA10, SRC,
CDHR2, ONECUT1, ADPRM, SIPA1L1, FZD10, F13A1, UNC93B1, CHI3L2, IFITM1, RRBP1, UPF3A, CEACAM6, ATG13, GAMT, GPR68, CACNA1G, XPNPEP1, GPER1, TAPBP, PTPN21, H1-4, WNT10B, TRIP11, SMARCA2

Decreased expression (99):
CNKSR1 CLUHP3 DNAJC17 TPRA1 PDE8B RNF126P1 POLR3D INTS9 PYCR3 ZNF16 TRMU SLC44A1 NHEJ1 SEMA4A STAG3L4 TMEM242 FURIN RUFY2 ETNK2 SLC41A3 SSBP3 CYB561D2 SLC25A21 LOC202181 HSD17B1
CCT6B GSTCD CIC WDR19 ZNF250 RAB11FIP3 CDON LHPP CIAO3 RNF170 CFAP44 ZDHHC11 TRAF2 TXLNA AGPAT3 ALG12 ARID3B HOXD11 MAMLD1 CDKN2AIP BAHD1 PRPH EFNA3 NECAP2 TAGLN
ANKZF1 PCDHA9 PIK3R5 JUNB CES3 OGFRL1 B3GNT2 EOGT TRMT2A PGPEP1 KAT2A ZNF668 CIRSR SARS2 ZNF365 C1QTNF3 H2AC13 PLCG2 NOL10 NOL6 RNF121 HOXC10 CNR2 FXN SLC35F5
EMSY SCMH1 TRAIP LMO2 ZNF571 ZNF254 RPL13P5 SNORA21 ATP13A2 LOC100272216 CLN6 CALCOCO1 ZNF219 FAM120C TMEM62 AIDA ORAI3 RCBTB1 XAB2 LAX1 ERN2 MYL5 RIBC2 VGF
